Organism: Homo sapiens
Source: Enrichr library L1000 Kinase and GPCR Perturbations
Set type: genes differentially expressed after knockdown, knockout, mutation or overexpression of the named gene
Resource: https://clue.io/

Up-regulated or higher (300):
AANAT, AARS1, ACR, ACTR8, ACVR1B, ADAM29, ADAMTS6, ADCY10, ADGRF1, AFF3, AGAP2, AGGF1, AGTR2, AKAP13, ALPI, AP4E1, APC2, ASCL2, ASCL3, ATP4B, ATXN3L, AVP, AVPR1A, BAIAP2L2, BAZ2B,
BCO1, BMP3, BRD7P3, CACNA1B, CACNA1I, CACNG5, CBX8, CCDC144A, CCDC40, CD28, CD5, CDH15, CDK5R1, CERNA1, CFAP43, CHML, CHRNA4, CHRNE, CLUL1, CNNM2, CNOT4, COLQ, CPT2, CPVL, CRHR2,
CRYGB, CTAGE11P, CXCR5, CYP2U1, DDO, DDRGK1, DELEC1, DGAT1, DIAPH3, DISC1, DKFZP434C153, DKFZP547G183, DLX4, DMC1, DNAJB4, DNAJC4, DPY19L1P1, DRD1, DRD3, EDA, EDEM1, EFHC2, ELOA2, EPHA3, ESS2,
ETV2, EVX1, FAM3A, FAM50A, FCGR1A, FGF16, FGF18, FKBPL, FYN, FZD9, GABRB1, GABRQ, GADD45GIP1, GARNL3, GAS8-AS1, GCKR, GCM1, GFRA2, GJA4, GLP2R, GPATCH8, GPKOW, GPR25, GPR85, GRB10,
GRN, H2BC11, H2BC13, HCRTR1, HDGFL3, HDLBP, HIVEP2, HSD17B10, HSD17B14, HSD17B7, HTN3, IDH3G, IFNW1, IFT27, IGSF9B, IKZF1, IL3, IMPG1, ING2, INTS3, JAK3, JPH3, KCNJ4, KCNQ4, KDM5A,
KDM6B, KIAA1661, KIF17, KIF24, KIFC3, KLF12, KLF17P1, KRT3, LAGE3, LBX1, LCOR, LGALS13, LMO4, LOC100127886, LOC100287483, LOC729164, LYPLA2, MAGEL2, MAMLD1, MAN2B1, MAP1LC3C, MAP2K5, MAST2, MEFV, MGAT5,
MKRN3, MROH9, MRTFA, MSI1, MTMR10, MTRF1L, MYF5, MYLK3, NAGLU, NDST3, NEUROG3, NKX3-2, NOP14-AS1, NPBWR2, NPHP1, NPY4R, NR5A1, NSUN7, NUDT7, NXF1, NXF2, OR10H2, OR1E1, OR3A2, OR7A10,
OSGIN2, PAX7, PCBD1, PCDHA3, PCDHB17P, PDE3A, PDZD7, PEX16, PGAM2, PHF20, PKD2L2, PKIG, PLA2G3, POLI, POU6F1, PPBPP2, PPP1R3A, PRDM5, PRKCG, PRKCH, PSG11, PSMD4, PSORS1C1, PVT1, PYGO1,
RAP1GAP, RAP2B, RASAL2, RBM17, RBM34, RELB, RGS6, RNF17, RNF8, RPS2P45, RRP12, RRP8, RSF1, S1PR2, SAA3P, SCAND2P, SEC63, SGCA, SHH, SIK2, SIKE1, SIL1, SIRT4, SIX5, SLC19A4P,
SLC25A23, SLC25A31, SLC26A1, SLC2A4, SLC6A2, SLC6A20, SLC9A3, SMAD6, SMIM14, SMPD1, SMR3A, SNX29P2, SOX11, SP3P, SPATA1, SPATA31F2P, ST3GAL5, STAP2, STK25, STK38, SYDE1, SYNGR4, SYNPO2L, TACR1, TAPT1,
TAS2R7, TBX2, TCF20, TCL6, TECPR2, TFE3, TFIP11, THAP9, TIGD6, TLR4, TM9SF2, TMEM156, TMEM94, TOX, TRAPPC9, TRMT44, TRPC5, TSC22D2, TSC22D3, TSKS, TTC23, TTLL5, TTTY2, TXNRD2, UBR4,
UBR7, ULK4, USP2, USP29, USP47, USP9Y, UTP14A, VENTXP1, VEZT, VN1R1, VPS41, VSTM4, WIPI2, WNT11, ZBBX, ZBTB7A, ZNF250, ZNF3, ZNF471, ZNF507, ZNF695, ZNF749, ZNF770, ZNF780B, ZNF821

Down-regulated or lower (300):
ACADVL ACSBG1 ACTG1 ADAM20 ADAMTS8 AKAP5 ALDOA AMOT AOC4P API5 ARR3 ART1 ASMT ATP8B2 ATXN7L1 B3GAT1 BFSP2 BIRC5 BLTP1 BTG4 BUB1 CA5A CCDC25 CCDC86 CCNB1
CCNH CD300C CDCA3 CDCA8 CDK1 CDK2 CDX4 CENPO CEP43 CGGBP1 CHAF1A CHAT CHRNA2 CHRNA6 CHRNB3 CIAO1 CLASP2 CLCN5 CLDN11 CLIC4 CNOT3 CNTFR COG7 COL1A1 COL6A1
COPS7B CPN1 CPS1-IT1 CPSF1 CRK CRYBB2 CTNNA1 CTSE CUL4B CYP2A7P1 CYP2F1 DCAF15 DCAF17 DCHS2 DCTPP1 DENND1B DGCR5 DHX38 DIO3 DKFZP434A062 DNM1L DRICH1 DSCC1 DSTYK EDA2R
EEF1G EIF5 ENTPD7 EPHA1 ERBB3 FAM182B FAM76A FILIP1L FOXL1 FOXN1 FRMD8 G3BP1 GALR1 GAN GAPDH GEMIN4 GEMIN7 GMNN GOLGA2P5 GPATCH4 GPR27 GPR32 GSN-AS1 GTSE1 HAT1
HECW1 HLA-DRB4 HNF4A HNRNPU HUWE1 ID2B IGHG1 IL17RC INCENP INPP5E INTS11 IRS4 ITGAE ITGB3BP ITGB8 JPT2 KCNAB3 KDM1A KIF2C KLHL1 KLK15 KSR1 LARGE1 LEPR LGALS13
LILRA5 LIN7C LMAN1L LMF2 LOC100129648 LOC100130741 LOC100134713 LOC100507009 LOC100507164 LOC81691 LPAR3 LYZL6 MASP2 MAT2A MATR3 MBD3 MCM3AP MCM7 MELK METTL5 MIA2 MIER2 MINDY3 MIR600HG MKI67
MLLT10 MON2 MPL MTAP MTHFR MTMR12 MTMR8 MTNR1A MTOR MUC8 MYCBP MYCNOS N4BP2L1 NCAPH2 NCR1 NEU3 NEUROD4 NMUR1 NOC2L NOX3 NPAS1 NR2F6 NR6A1 NUMA1 NUP160
NUP88 OCLM OR12D2 OR1F1 OR52A1 OR7E156P PACC1 PAICS PAXBP1 PCDHA5 PCDHB1 PCDHGA3 PDPR PDS5A PFDN1 PIDD1 PIGO PLA2G2E PLK4 PLXNB1 PML PNP POLD1 POLDIP3 POP4
PPARA PPIP5K1 PPP2R5A PPP2R5D PPT2 PRAMEF11 PRDM12 PRKAA2 PRM1 PRSS53 PSMD5 PTCH2 PTK2 PTPN14 PTPN21 PTTG3P QSER1 RAB40C RFC3 RGR RHO RIF1 RNF31 RPA1 RPL24
RPL27 RPL30 RPL32 RPL7A RPL9 RPP30 RPS10 RPS14 RPS18 RPS24 RPS3A RPS4X RUNX2 RUVBL1 S100A13 SCNN1G SDHB SENP3 SH3BP1 SH3GLB1 SLC19A1 SLC22A14 SLC25A17 SLC2A9 SLC66A3
SMARCD1 SMYD5 SORBS1 SP1 SRRT SRSF1 SS18 SSX5 ST3GAL2 SUV39H1 TAF4 TAF6L TAOK2 TDRD1 TEDC2 TEX13B TEX15 TFDP3 TIMM9 TMEM209 TNFRSF21 TNK2 TNKS TPGS2 TPT1
TRAIP TREH TRMT2A TROAP TRPC3 TTC31 TUB TUBGCP2 UBE2C UBE4B UCP3 URB1 URI1 VPS26C VPS53 VRK1 WDR18 WNT16 WRAP53 XYLB ZCCHC4 ZCWPW1 ZNF253 ZNF335 ZNF79

Gene list: ERBB3 knockdown 96h HT29
